Organism: Homo sapiens
Source: Enrichr library Proteomics Drug Atlas 2023
Set type: proteins whose abundance changes after treatment with a compound
Resource: https://www.nature.com/articles/s41587-022-01539-0

Up-regulated or higher (142):
- ABCA12 (ATP binding cassette subfamily A member 12)
- ABLIM3 (actin binding LIM protein family member 3)
- ACP1 (acid phosphatase 1)
- AFG3L2 (AFG3 like matrix AAA peptidase subunit 2)
- AHCYL2 (adenosylhomocysteinase like 2)
- ALKBH1 (alkB homolog 1, histone H2A dioxygenase)
- APLP1 (amyloid beta precursor like protein 1)
- ARPC5L (actin related protein 2/3 complex subunit 5 like)
- ATP7A (ATPase copper transporting alpha)
- BBS7 (Bardet-Biedl syndrome 7)
- CACYBP (calcyclin binding protein)
- CBFA2T2 (CBFA2/RUNX1 partner transcriptional co-repressor 2)
- CDC25B (cell division cycle 25B)
- CDK10 (cyclin dependent kinase 10)
- CPSF6 (cleavage and polyadenylation specific factor 6)
- CSNK2A2 (casein kinase 2 alpha 2)
- CYC1 (cytochrome c1)
- CYCS (cytochrome c, somatic)
- DAP (death associated protein)
- DCAF4 (DDB1 and CUL4 associated factor 4)
- DCPH1 (damage control phosphatase 1)
- DHRS13 (dehydrogenase/reductase 13)
- DTNB (dystrobrevin beta)
- EIF4E2 (eukaryotic translation initiation factor 4E family member 2)
- ELF2 (E74 like ETS transcription factor 2)
- ELK1 (ETS transcription factor ELK1)
- EPHA5 (EPH receptor A5)
- ERG28 (ergosterol biosynthesis 28 homolog)
- FAM162A (family with sequence similarity 162 member A)
- FAN1 (FANCD2 and FANCI associated nuclease 1)
- FBL (fibrillarin rRNA 2'-O-methyltransferase)
- FUS (FUS DNA/RNA binding protein)
- GANAB (glucosidase II alpha subunit)
- GEMIN7 (gem nuclear organelle associated protein 7)
- GON7 (GON7 subunit of KEOPS complex)
- GTF2A1 (general transcription factor IIA subunit 1)
- GUCD1 (guanylyl cyclase domain containing 1)
- H1-3 (H1.3 linker histone, cluster member)
- H2AZ1 (H2A.Z variant histone 1)
- HIVEP1 (HIVEP zinc finger 1)
- HMGN1 (high mobility group nucleosome binding domain 1)
- HOXA7 (homeobox A7)
- ICA1L (islet cell autoantigen 1 like)
- INO80D (INO80 complex subunit D)
- IPO5 (importin 5)
- KIAA0753 (KIAA0753)
- KLHDC10 (kelch domain containing 10)
- KLHL2 (kelch like family member 2)
- KLHL8 (kelch like family member 8)
- KMT2B (lysine methyltransferase 2B)
- MADD (MAP kinase activating death domain)
- MAGEB1 (MAGE family member B1)
- MANF (mesencephalic astrocyte derived neurotrophic factor)
- MAPKAPK3 (MAPK activated protein kinase 3)
- MAZ (MYC associated zinc finger protein)
- MBOAT2 (membrane bound glycerophospholipid O-acyltransferase 2)
- MDH1 (malate dehydrogenase 1)
- MED16 (mediator complex subunit 16)
- MED29 (mediator complex subunit 29)
- METAP2 (methionyl aminopeptidase 2)
- MIS12 (MIS12 kinetochore complex component)
- MRPL20 (mitochondrial ribosomal protein L20)
- MSN (moesin)
- NAP1L1 (nucleosome assembly protein 1 like 1)
- NAT9 (N-acetyltransferase 9)
- NAXE (NAD(P)HX epimerase)
- NF1 (neurofibromin 1)
- NHP2 (NHP2 ribonucleoprotein)
- NMD3 (NMD3 ribosome export adaptor)
- NOS1 (nitric oxide synthase 1)
- ODC1 (ornithine decarboxylase 1)
- OPHN1 (oligophrenin 1)
- OTUD7B (OTU deubiquitinase 7B)
- PBX3 (PBX homeobox 3)
- PFKFB1 (6-phosphofructo-2-kinase/fructose-2,6-biphosphatase 1)
- PFN2 (profilin 2)
- PIGK (phosphatidylinositol glycan anchor biosynthesis class K)
- PIP (prolactin induced protein)
- PLCB4 (phospholipase C beta 4)
- PLEKHN1 (pleckstrin homology domain containing N1)
- POLR2J (RNA polymerase II subunit J)
- PPFIBP1 (PPFIB scaffold protein 1)
- PPIB (peptidylprolyl isomerase B)
- PPID (peptidylprolyl isomerase D)
- PRR3 (proline rich 3)
- PVR (PVR cell adhesion molecule)
- RAB1B (RAB1B, member RAS oncogene family)
- RAP1B (RAP1B, member of RAS oncogene family)
- RASSF1 (Ras association domain family member 1)
- RNF2 (ring finger protein 2)
- RNF220 (ring finger protein 220)
- RPL11 (ribosomal protein L11)
- RPL15 (ribosomal protein L15)
- RPL23A (ribosomal protein L23a)
- RPL28 (ribosomal protein L28)
- RPL36AL (ribosomal protein L36a like)
- RPL8 (ribosomal protein L8)
- RPS5 (ribosomal protein S5)
- SAXO6 (stabilizer of axonemal microtubules 6)
- SEC62 (SEC62 preprotein translocation factor)
- SENP8 (SUMO peptidase family member, NEDD8 specific)
- SLC29A1 (solute carrier family 29 member 1 (Augustine blood group))
- SMIM26 (small integral membrane protein 26)
- SNX25 (sorting nexin 25)
- SP100 (SP100 nuclear body protein)
- SPATS2L (spermatogenesis associated serine rich 2 like)
- SPCS1 (signal peptidase complex subunit 1)
- SPICE1 (spindle and centriole associated protein 1)
- SS18 (SS18 subunit of BAF chromatin remodeling complex)
- SSB (small RNA binding exonuclease protection factor La)
- SSR3 (signal sequence receptor subunit 3)
- STARD4 (StAR related lipid transfer domain containing 4)
- STX10 (syntaxin 10)
- SUB1 (SUB1 regulator of transcription)
- SUCO (SUN domain containing ossification factor)
- TCHP (trichoplein keratin filament binding)
- TCP11L2 (t-complex 11 like 2)
- TET3 (tet methylcytosine dioxygenase 3)
- TGOLN2 (trans-golgi network protein 2)
- TMEM135 (transmembrane protein 135)
- TMEM97 (transmembrane protein 97)
- TNFAIP3 (TNF alpha induced protein 3)
- TOB2 (transducer of ERBB2, 2)
- TOR1AIP2 (torsin 1A interacting protein 2)
- TPD52 (tumor protein D52)
- TPST1 (tyrosylprotein sulfotransferase 1)
- UBL5 (ubiquitin like 5)
- UCK1 (uridine-cytidine kinase 1)
- USP18 (ubiquitin specific peptidase 18)
- USP27X (ubiquitin specific peptidase 27 X-linked)
- USP48 (ubiquitin specific peptidase 48)
- VAV1 (vav guanine nucleotide exchange factor 1)
- VCPKMT (valosin containing protein lysine methyltransferase)
- XPO1 (exportin 1)
- YEATS4 (YEATS domain containing 4)
- ZBTB4 (zinc finger and BTB domain containing 4)
- ZCCHC9 (zinc finger CCHC-type containing 9)
- ZDHHC12 (zDHHC palmitoyltransferase 12)
- ZKSCAN4 (zinc finger with KRAB and SCAN domains 4)
- ZNF142 (zinc finger protein 142)
- ZNF410 (zinc finger protein 410)
- ZNF675 (zinc finger protein 675)

Down-regulated or lower (146):
- FBXO44 (F-box protein 44)
- PPP1R11 (protein phosphatase 1 regulatory inhibitor subunit 11)
- MT1X (metallothionein 1X)
- ZNF16 (zinc finger protein 16)
- DCTN5 (dynactin subunit 5)
- SEMA4G (semaphorin 4G)
- DLG1 (discs large MAGUK scaffold protein 1)
- JAK3 (Janus kinase 3)
- RPL36A (ribosomal protein L36a)
- MYO15A (myosin XVA)
- SLC39A3 (solute carrier family 39 member 3)
- ERICH5 (glutamate rich 5)
- TET1 (tet methylcytosine dioxygenase 1)
- ALKBH5 (alkB homolog 5, RNA demethylase)
- MYO15B (myosin XVB)
- ABTB2 (ankyrin repeat and BTB domain containing 2)
- OTUB2 (OTU deubiquitinase, ubiquitin aldehyde binding 2)
- PPP1R2 (protein phosphatase 1 regulatory inhibitor subunit 2)
- TMEM98 (transmembrane protein 98)
- ZNRD2 (zinc ribbon domain containing 2)
- KCTD5 (potassium channel tetramerization domain containing 5)
- ABHD2 (abhydrolase domain containing 2, acylglycerol lipase)
- GDF15 (growth differentiation factor 15)
- HERC6 (HECT and RLD domain containing E3 ubiquitin protein ligase family member 6)
- ZNF91 (zinc finger protein 91)
- KLK6 (kallikrein related peptidase 6)
- RGPD2 (RANBP2 like and GRIP domain containing 2)
- FICD (FIC domain protein adenylyltransferase)
- DHRS3 (dehydrogenase/reductase 3)
- UBE2B (ubiquitin conjugating enzyme E2 B)
- ZNF584 (zinc finger protein 584)
- CROCC2 (ciliary rootlet coiled-coil, rootletin family member 2)
- NEIL3 (nei like DNA glycosylase 3)
- MPV17L2 (MPV17 mitochondrial inner membrane protein like 2)
- FLYWCH1 (FLYWCH-type zinc finger 1)
- PMFBP1 (polyamine modulated factor 1 binding protein 1)
- P3H2 (prolyl 3-hydroxylase 2)
- LIN7A (lin-7 cell polarity scaffold A)
- ATP9A (ATPase phospholipid transporting 9A)
- FAM135A (family with sequence similarity 135 member A)
- RITA1 (RBPJ interacting and tubulin associated 1)
- NDFIP1 (Nedd4 family interacting protein 1)
- FUBP1 (far upstream element binding protein 1)
- COMMD7 (COMM domain containing 7)
- TIMM23B (translocase of inner mitochondrial membrane 23 homolog B)
- ELF3 (E74 like ETS transcription factor 3)
- POLR1D (RNA polymerase I and III subunit D)
- FNIP1 (folliculin interacting protein 1)
- SH3BP5 (SH3 domain binding protein 5)
- SPIN2B (spindlin family member 2B)
- SRSF9 (serine and arginine rich splicing factor 9)
- GABPB2 (GA binding protein transcription factor subunit beta 2)
- RNF6 (ring finger protein 6)
- GABARAPL1 (GABA type A receptor associated protein like 1)
- RNASET2 (ribonuclease T2)
- EPB41L1 (erythrocyte membrane protein band 4.1 like 1)
- CKM (creatine kinase, M-type)
- PXMP2 (peroxisomal membrane protein 2)
- HSPA8 (heat shock protein family A (Hsp70) member 8)
- SERINC5 (serine incorporator 5)
- PREX1 (phosphatidylinositol-3,4,5-trisphosphate dependent Rac exchange factor 1)
- CILP2 (cartilage intermediate layer protein 2)
- TTYH3 (tweety family member 3)
- CRYBG2 (crystallin beta-gamma domain containing 2)
- NUDT7 (nudix hydrolase 7)
- ONECUT2 (one cut homeobox 2)
- PARP16 (poly(ADP-ribose) polymerase family member 16)
- CEP63 (centrosomal protein 63)
- SYK (spleen associated tyrosine kinase)
- PLA2G12A (phospholipase A2 group XIIA)
- MT2A (metallothionein 2A)
- AZGP1 (alpha-2-glycoprotein 1, zinc-binding)
- NADK (NAD kinase)
- TMEM231 (transmembrane protein 231)
- SELENOK (selenoprotein K)
- SLC30A7 (solute carrier family 30 member 7)
- LZIC (leucine zipper and CTNNBIP1 domain containing)
- SKA3 (spindle and kinetochore associated complex subunit 3)
- ALKBH2 (alkB homolog 2, alpha-ketoglutarate dependent dioxygenase)
- TUBAL3 (tubulin alpha like 3)
- NMU (neuromedin U)
- DENND1A (DENN domain containing 1A)
- CD55 (CD55 molecule (Cromer blood group))
- CEP128 (centrosomal protein 128)
- CHCHD4 (coiled-coil-helix-coiled-coil-helix domain containing 4)
- ATF1 (activating transcription factor 1)
- PGBD1 (piggyBac transposable element derived 1)
- FGD6 (FYVE, RhoGEF and PH domain containing 6)
- RPP25 (ribonuclease P/MRP subunit p25)
- MAP2K5 (mitogen-activated protein kinase kinase 5)
- DUOX1 (dual oxidase 1)
- SH3BGRL2 (SH3 domain binding glutamate rich protein like 2)
- ADAT2 (adenosine deaminase tRNA specific 2)
- MTSS2 (MTSS I-BAR domain containing 2)
- OTC (ornithine transcarbamylase)
- COPS7B (COP9 signalosome subunit 7B)
- LTBP3 (latent transforming growth factor beta binding protein 3)
- SUCO (SUN domain containing ossification factor)
- PDRG1 (p53 and DNA damage regulated 1)
- MTUS2 (microtubule associated scaffold protein 2)
- DPY19L2 (dpy-19 like 2)
- FTL (ferritin light chain)
- TRIML2 (tripartite motif family like 2)
- BSG (basigin (Ok blood group))
- LARP6 (La ribonucleoprotein 6, translational regulator)
- ELF4 (E74 like ETS transcription factor 4)
- IGFBP2 (insulin like growth factor binding protein 2)
- CFAP36 (cilia and flagella associated protein 36)
- SDCCAG8 (SHH signaling and ciliogenesis regulator SDCCAG8)
- TMEM41B (transmembrane protein 41B)
- XRCC2 (X-ray repair cross complementing 2)
- CD46 (CD46 molecule)
- HYAL2 (hyaluronidase 2)
- TINAGL1 (tubulointerstitial nephritis antigen like 1)
- SMPD1 (sphingomyelin phosphodiesterase 1)
- PIGL (phosphatidylinositol glycan anchor biosynthesis class L)
- FEM1C (fem-1 homolog C)
- ACTBL2 (actin beta like 2)
- MRPL32 (mitochondrial ribosomal protein L32)
- SEPTIN7 (septin 7)
- DHRS11 (dehydrogenase/reductase 11)
- FAM76A (family with sequence similarity 76 member A)
- CNTNAP3 (contactin associated protein family member 3)
- CCND3 (cyclin D3)
- CMC1 (C-X9-C motif containing 1)
- OTX1 (orthodenticle homeobox 1)
- ZRANB1 (zinc finger RANBP2-type containing 1)
- EHF (ETS homologous factor)
- REV3L (REV3 like, DNA directed polymerase zeta catalytic subunit)
- ZFAT (zinc finger and AT-hook domain containing)
- STMN2 (stathmin 2)
- FBXW7 (F-box and WD repeat domain containing 7)
- EMP3 (epithelial membrane protein 3 (MAM blood group))
- SDR16C5 (short chain dehydrogenase/reductase family 16C member 5)
- RER1 (retention in endoplasmic reticulum sorting receptor 1)
- KMT2C (lysine methyltransferase 2C)
- BCL9 (BCL9 transcription coactivator)
- DYNC2LI1 (dynein cytoplasmic 2 light intermediate chain 1)
- CLUH (CLUH binding protein of NUMT mRNA)
- TBX3 (T-box transcription factor 3)
- ACSL6 (acyl-CoA synthetase long chain family member 6)
- EREG (epiregulin)
- CYP24A1 (cytochrome P450 family 24 subfamily A member 1)
- DGKH (diacylglycerol kinase eta)
- GTF2IRD1 (GTF2I repeat domain containing 1)
- ZNF503 (zinc finger protein 503)

Gene list: Dantrolene
